Indacaterol (maleate)_H4
Homo sapiens, Harmonizome dataset Tahoe Therapeutics Tahoe 100M Perturbation Atlas

Indacaterol (maleate) perturbation in H4 cell line (Tahoe Therapeutics)

Set type: drug perturbation
Association: gene-drug perturbation associations by differential expression of gene following drug perturbation
Measurement: gene expression by RNA-seq

Increased expression (100):
- GOLGA4 (golgin A4)
- TRA2A (transformer 2 alpha homolog)
- CADM1 (cell adhesion molecule 1)
- COG5 (component of oligomeric golgi complex 5)
- FAM13A (family with sequence similarity 13 member A)
- SBF2 (SET binding factor 2)
- HELZ (helicase with zinc finger)
- COPA (coat protein complex I subunit alpha)
- ZCCHC7 (zinc finger CCHC-type containing 7)
- TTC3 (tetratricopeptide repeat domain 3)
- AKAP12 (A-kinase anchoring protein 12)
- SUCO (SUN domain containing ossification factor)
- TNKS (tankyrase)
- ANKRD17 (ankyrin repeat domain 17)
- ERRFI1 (ERBB receptor feedback inhibitor 1)
- PIK3C2A (phosphatidylinositol-4-phosphate 3-kinase catalytic subunit type 2 alpha)
- GOLGB1 (golgin B1)
- SEC23A (SEC23 homolog A, COPII component)
- PMM2 (phosphomannomutase 2)
- CNOT2 (CCR4-NOT transcription complex subunit 2)
- FNIP1 (folliculin interacting protein 1)
- PABPC1 (poly(A) binding protein cytoplasmic 1)
- MDM2 (MDM2 proto-oncogene)
- TFG (trafficking from ER to golgi regulator)
- RABGEF1 (RAB guanine nucleotide exchange factor 1)
- CHD1 (chromodomain helicase DNA binding protein 1)
- ATP13A3 (ATPase 13A3)
- NOP58 (NOP58 ribonucleoprotein)
- EIF2AK3 (eukaryotic translation initiation factor 2 alpha kinase 3)
- CDK19 (cyclin dependent kinase 19)
- TMEM39A (transmembrane protein 39A)
- AVL9 (AVL9 cell migration associated)
- FHIP1A (FHF complex subunit HOOK interacting protein 1A)
- TM9SF3 (transmembrane 9 superfamily member 3)
- RARS1 (arginyl-tRNA synthetase 1)
- GPR173 (G protein-coupled receptor 173)
- ETS1 (ETS proto-oncogene 1, transcription factor)
- HSP90AB1 (heat shock protein 90 alpha family class B member 1)
- AKAP9 (A-kinase anchoring protein 9)
- MARCHF6 (membrane associated ring-CH-type finger 6)
- SRP54 (signal recognition particle 54)
- ELL2 (elongation factor for RNA polymerase II 2)
- SCFD2 (sec1 family domain containing 2)
- ZNF451 (zinc finger protein 451)
- RAB1A (RAB1A, member RAS oncogene family)
- FOXJ3 (forkhead box J3)
- PRRC1 (proline rich coiled-coil 1)
- GARS1 (glycyl-tRNA synthetase 1)
- KMT2C (lysine methyltransferase 2C)
- AP3B1 (adaptor related protein complex 3 subunit beta 1)
- UBA6 (ubiquitin like modifier activating enzyme 6)
- COG6 (component of oligomeric golgi complex 6)
- ZNF841 (zinc finger protein 841)
- LCORL (ligand dependent nuclear receptor corepressor like)
- USP36 (ubiquitin specific peptidase 36)
- WDR43 (WD repeat domain 43)
- BIRC6 (baculoviral IAP repeat containing 6)
- GPR107 (G protein-coupled receptor 107)
- CLTC (clathrin heavy chain)
- ELP2 (elongator acetyltransferase complex subunit 2)
- ESCO1 (establishment of sister chromatid cohesion N-acetyltransferase 1)
- CLINT1 (clathrin interactor 1)
- CD109 (CD109 molecule)
- DHX15 (DEAH-box helicase 15)
- PSMD14 (proteasome 26S subunit, non-ATPase 14)
- WDR26 (WD repeat domain 26)
- RB1CC1 (RB1 inducible coiled-coil 1)
- SEC24A (SEC24 homolog A, COPII component)
- PIK3C3 (phosphatidylinositol 3-kinase catalytic subunit type 3)
- BTRC (beta-transducin repeat containing E3 ubiquitin protein ligase)
- COPB1 (coat protein complex I subunit beta 1)
- TMF1 (TATA element modulatory factor 1)
- MON2 (MON2 regulator of endosome-to-Golgi trafficking)
- MMAB (metabolism of cobalamin associated B)
- ACBD3 (acyl-CoA binding domain containing 3)
- ZNF395 (zinc finger protein 395)
- TMEM41B (transmembrane protein 41B)
- SNX13 (sorting nexin 13)
- MYSM1 (Myb like, SWIRM and MPN domains 1)
- RASA2 (RAS p21 protein activator 2)
- DDB1 (damage specific DNA binding protein 1)
- VMP1 (vacuole membrane protein 1)
- OSBPL9 (oxysterol binding protein like 9)
- USP24 (ubiquitin specific peptidase 24)
- CEP95 (centrosomal protein 95)
- RAB18 (RAB18, member RAS oncogene family)
- PJA2 (praja ring finger ubiquitin ligase 2)
- ZFC3H1 (zinc finger C3H1-type containing)
- SETD5 (SET domain containing 5)
- ZNF292 (zinc finger protein 292)
- ERBIN (erbb2 interacting protein)
- LTN1 (listerin E3 ubiquitin protein ligase 1)
- ZNF160 (zinc finger protein 160)
- TBC1D23 (TBC1 domain family member 23)
- RAB7A (RAB7A, member RAS oncogene family)
- CEMIP (cell migration inducing hyaluronidase 1)
- PPFIBP1 (PPFIB scaffold protein 1)
- POM121 (POM121 transmembrane nucleoporin)
- PRKRIP1 (PRKR interacting protein 1)
- GOLGA2 (golgin A2)

Decreased expression (100):
GAPDH, IGFBP3, FN1, VIM, NALF1, COL6A3, CD44, TMSB10, TGFBI, ZC3HAV1, GRB10, AHNAK, HSPA5, PDE4D, ENO1, HLA-B, PLOD2, HSP90B1, UBC, ASPH, TIMP3, IGFBP5, LDHA, SEMA3A, PDIA3,
PTMA, MT2A, LOC112694756, POTEF, LOX, ITGA2, RPS27A, SLC7A11, HLA-A, NLGN1, GLIS3, PKM, NAV1, SERPINE1, P4HB, SDK1, CALR, TENM3, PHLDA1, KYNU, IFIT2, TPM4, IGF2, PDIA4, TIMP1,
PMAIP1, LMAN1, JUN, HNRNPA2B1, DST, PRSS23, AGAP1, PTK2, RPLP1, TPI1, RIGI, RNF213, CALU, COL5A1, IFIT3, SAMD9, EGR1, RPL23, DDX60, DDX17, S100A10, S100A6, HSP90AA1, ACTG1, TPT1,
NUCKS1, ZBTB20, WSB1, HLA-C, ANXA2, PARP14, AUTS2, B2M, RACK1, GNB1, OSMR, ITGA3, NAALADL2, CLMP, ATXN1, IMMP2L, PTPRD, TNS3, CALD1, PXDN, ZSWIM6, ACTN4, NAP1L1, IFIH1, WARS1
